# CPC013 HEPG2 6H-cd 01333-10.0

Organism: Homo sapiens
Source: Enrichr library LINCS L1000 Chem Pert
Set type: genes differentially expressed after treatment with a drug or compound
Resource: https://clue.io/

Up-regulated or higher (67):
- ABCA1 (ATP binding cassette subfamily A member 1)
- ADCY2 (adenylate cyclase 2)
- ADGRB1 (adhesion G protein-coupled receptor B1)
- AICDA (activation induced cytidine deaminase)
- AKAP8L (A-kinase anchoring protein 8 like)
- ALDOB (aldolase, fructose-bisphosphate B)
- AMT (aminomethyltransferase)
- AMZ2 (archaelysin family metallopeptidase 2)
- ANKRD12 (ankyrin repeat domain 12)
- ANKRD36BP2 (ankyrin repeat domain 36B pseudogene 2)
- APBB2 (amyloid beta precursor protein binding family B member 2)
- ARHGAP35 (Rho GTPase activating protein 35)
- ARPC2 (actin related protein 2/3 complex subunit 2)
- ASB4 (ankyrin repeat and SOCS box containing 4)
- AZGP1P1 (AZGP1 pseudogene 1)
- B3GALT1 (beta-1,3-galactosyltransferase 1)
- BABAM2 (BRISC and BRCA1 A complex member 2)
- BAHD1 (bromo adjacent homology domain containing 1)
- BCAT1 (branched chain amino acid transaminase 1)
- BNC2 (basonuclin zinc finger protein 2)
- C6orf62 (chromosome 6 open reading frame 62)
- CACFD1 (calcium channel flower domain containing 1)
- CASKIN2 (CASK interacting protein 2)
- CCNF (cyclin F)
- CCR3 (C-C motif chemokine receptor 3)
- CD4 (CD4 molecule)
- CD40 (CD40 molecule)
- CD81 (CD81 molecule)
- CENPN (centromere protein N)
- CEP97 (centrosomal protein 97)
- CLN3 (CLN3 lysosomal/endosomal transmembrane protein, battenin)
- CPNE6 (copine 6)
- CRB1 (crumbs cell polarity complex component 1)
- DNAI2 (dynein axonemal intermediate chain 2)
- DNAJC9 (DnaJ heat shock protein family (Hsp40) member C9)
- ELOVL5 (ELOVL fatty acid elongase 5)
- EP300 (EP300 lysine acetyltransferase)
- ERAP1 (endoplasmic reticulum aminopeptidase 1)
- ERGIC3 (ERGIC and golgi 3)
- ERLIN1 (ER lipid raft associated 1)
- ESR1 (estrogen receptor 1)
- FGFR4 (fibroblast growth factor receptor 4)
- GNAS (GNAS complex locus)
- GOLGB1 (golgin B1)
- GPRASP3 (G protein-coupled receptor associated sorting protein family member 3)
- HEBP1 (heme binding protein 1)
- HLF (HLF transcription factor, PAR bZIP family member)
- HLTF (helicase like transcription factor)
- HSPH1 (heat shock protein family H (Hsp110) member 1)
- IL16 (interleukin 16)
- ISOC1 (isochorismatase domain containing 1)
- KANSL1L (KAT8 regulatory NSL complex subunit 1 like)
- LOXL1 (lysyl oxidase like 1)
- MBNL1 (muscleblind like splicing regulator 1)
- MBNL2 (muscleblind like splicing regulator 2)
- MELK (maternal embryonic leucine zipper kinase)
- NR0B1 (nuclear receptor subfamily 0 group B member 1)
- NTRK2 (neurotrophic receptor tyrosine kinase 2)
- OPLAH (5-oxoprolinase, ATP-hydrolysing)
- PRY (PTPN13 like Y-linked)
- PYGL (glycogen phosphorylase L)
- STMN1 (stathmin 1)
- SYNGR3 (synaptogyrin 3)
- TANC2 (tetratricopeptide repeat, ankyrin repeat and coiled-coil containing 2)
- TFDP1 (transcription factor Dp-1)
- TMEM258 (transmembrane protein 258)
- TWF2 (twinfilin actin binding protein 2)

Down-regulated or lower (33):
- ADAR (adenosine deaminase RNA specific)
- ADARB1 (adenosine deaminase RNA specific B1)
- AP3S2 (adaptor related protein complex 3 subunit sigma 2)
- ATP2B3 (ATPase plasma membrane Ca2+ transporting 3)
- BDH2 (3-hydroxybutyrate dehydrogenase 2)
- BNIP3 (BCL2 interacting protein 3)
- CARMIL1 (capping protein regulator and myosin 1 linker 1)
- CDKN1B (cyclin dependent kinase inhibitor 1B)
- CEP76 (centrosomal protein 76)
- CLN3 (CLN3 lysosomal/endosomal transmembrane protein, battenin)
- COIL (coilin)
- COL4A3 (collagen type IV alpha 3 chain)
- COPS7B (COP9 signalosome subunit 7B)
- DDR2 (discoidin domain receptor tyrosine kinase 2)
- DPT (dermatopontin)
- ETS1 (ETS proto-oncogene 1, transcription factor)
- GABRR2 (gamma-aminobutyric acid type A receptor subunit rho2)
- IGFBP2 (insulin like growth factor binding protein 2)
- IGHM (immunoglobulin heavy constant mu)
- JAG2 (jagged canonical Notch ligand 2)
- KCNA2 (potassium voltage-gated channel subfamily A member 2)
- KIF22 (kinesin family member 22)
- MPZL1 (myelin protein zero like 1)
- NOP14-AS1 (NOP14 antisense RNA 1)
- NQO2 (N-ribosyldihydronicotinamide:quinone dehydrogenase 2)
- OXA1L (OXA1L mitochondrial inner membrane insertase)
- PDIA6 (protein disulfide isomerase family A member 6)
- PHKA1 (phosphorylase kinase regulatory subunit alpha 1)
- PRPF18 (pre-mRNA processing factor 18)
- RELB (RELB proto-oncogene, NF-kB subunit)
- RREB1 (ras responsive element binding protein 1)
- TM4SF1 (transmembrane 4 L six family member 1)
- ZNF10 (zinc finger protein 10)
